# 28d EBU

Organism: Rattus norvegicus
Source: Enrichr library TG GATES 2020
Set type: genes differentially expressed in rat or human cells and tissues after a compound
Resource: https://toxico.nibiohn.go.jp/english/

Genes (2328):
2610008E11Rikl, A2ml1, Aadac, Abat, Abca1, Abca5, Abca8, Abca8a, Abcb10, Abcb1a, Abcc3, Abcc4, Abcc5, Abcc6, Abcc8, Abcc9, Abcd1, Abhd1, Abhd10, Abhd13, Abhd2, Abhd3, Abhd5, Abhd8, Abi3bp,
Abitram, Ablim1, Ablim3, Abraxas2, Abtb3, Acacb, Acad8, Acadm, Acadsb, Acat1, Dap, Acbd4, Acbd6, Accs, Acer2, Acer3, Acin1, Ackr3, Acly, Acmsd, Aco2, Acot1, Acot2, Acot3, Acot4,
Acot9, Acp3, Acsl1, Acsm2, Acsm5, Acvr1, Adam17, Adamts7, Adamts9, Adap2, Adcy10, Adgra3, Adgre1, Adgre5, Adgrg2, Adgrl1, Adgrv1, Adh4, Adhfe1, Adi1, Adipor2, Adnp, Adora1, Adora2b, Adra1b,
Adsl, Adtrp, Aebp2, Aen, Afap1l1, Aff1, Afg2a, Afg3l2, Afm, Afmid, Afp, Agap1, Agmo, Ago2, Agxt, Aig1, Aimp1, Aimp2, Ak6, Akap8, Akr1b15, Akr1b7, Akr1c1, Akr1c3, Akr7a3,
Akt1s1, Alad, Alas2, Aldh18a1, Aldh1a1, Aldh1a7, Aldh1l2, Aldh2, Aldh3a2, Aldh3b1, Aldh4a1, Aldh5a1, Aldoa, Aldoc, Alg12, Alg9, Alkbh1, Alkbh3, Alpl, Amdhd2, Ammecr1l, Amt, Amy1, Anapc2, Ang,
Angptl2, Angptl3, Angptl4, Angptl6, Ankh, Ankhd1, Ankrd24, Ankrd28, Ankrd33b, Ankrd37, Ankrd46, Ankrd50, Anks4b, Ano7, Anp32a, Anp32b, Anpep, Antkmt, Antxr2, Anxa2, Anxa5, Anxa7, Dao, Aoc1, Ap1ar, Ap1g1,
Ap1m1, Ap1s2, Apela, Apex1, Aplp1, Aplp2, Apmap, Apoa4, Apobec1, Apol7a, Apol9a, Apom, Apon, APOO-PS, Apool, App, Appl1, Aqp11, Aqp7, Aqp8, Aqp9, Arap1, Arap2, Arf5, Arfgef2,
Por, Arhgap35, Arhgdia, Arhgef19, Arhgef2, Arhgef28, Arhgef3, Arhgef40, Arid4b, Arih1, Arl13b, Arl14ep, Arl15, Arl4a, Arl5a, Arl6, Arl6ip1, Arl8b, Armc6, Arpc4, Arpp19, Arrdc4, Arsb, Arsl, Asah1,
Asap2, Asf1a, Asgr1, Ash1l, Asl, Asns, Aspdh, Aspg, Asxl1, Atad3a, Tat, Atf5, Atf6, Atg4d, Atosa, Atp11a, Atp1b1, Atp23, Atp2b2, Atp2c1, Atp6ap1, Atp6v1c1, Atp6v1d, Atp6v1e1, Atp6v1f,
Atrn, Atrnl1, Atxn1l, Atxn7l1, Atxn7l3b, Avpr1a, Axl, B2m, B3galnt1, B3gnt2, B4galt6, Baat, Bace1, Bag3, Bambi, Bbox1, Bcap31, Bcar1, Bcl2l11, Bcl9l, Bdh1, Bdh2, Bdp1, Bex3, Bgn,
Bhlha15, Bhmt2, Bicdl1, Birc2, Bkgd, Blcap, Bloc1s5, Bmal1, Bmerb1, Bmf, Bmp8a, Bmyc, Bnip1, Bnip3, Bola2, Bop1, Bphl, Brd4, Bri3bp, Brix1, Brk1, Brwd3, Bspry, Bst2, Btaf1,
Btbd1, Btbd2, Btg2, Btg3, Bud23, Bysl, Bzw2, C10h5orf15, C12h12orf43, C17h7orf25, C1galt1c1, C1h19orf12, C1h19orf33, C1h19orf48, C1h6orf120, C1qbp, C1qtnf3, C1rl, C1S1, C20h6orf136, C2cd2, C2cd2l, C2cd5, C2h1orf162, C2h4orf46,
C5h1orf210, C5h1orf50, C7h19orf25, C8g, C8h11orf71, C8h15orf61, Ca2, Ca3, Ca5b, Ca7, Ca8, Cabcoco1, Cabp1, Cacna1f, Cadm1, Cadps2, Calm1, Calml4, Cant1, Capn2, Capns1, Caprin1, Card10, Carhsp1, Cars2,
Casp3, Casp4, Cav2, Cavin3, Cblb, Cblc, Cbx6, Cc2d1b, Ccdc117, Ccdc167, Ccdc174, Ccdc22, Ccdc28b, Ccdc50, Ccdc80, Ccdc86, Ccdc92, Ccl5, Ccl6, Ccl9, Ccm2, Ccnb2, Ccnd2, Ccnf, Ccng1,
Ccng2, Ccny, Cct4, Cct5, Cct7, Cct8, Cd14, Cd163, Cd1d1, Cd200, Cd276, Cd320, Cd44, Cd46, Cd47, Cd48, Cd59b, Cd63, Cd74, Cd81, Cd82, Cd9, Cd99l2, Cdc25b, Cdc50b,
Cdh17, Cdip1, Cdk12, Cdk20, Cdkl2, Cdkl4, Cdkn2c, Cdkn3, Cdr2, Cdv3, Ceacam1, Cebpd, Cebpg, Cebpz, Cela1, Celf2, Cep57l1, Cep70, Cep95, Ces1c, Ces1d, Cetn2, Cfhr4, CGCT, Cgn,
Cgnl1, Cgref1, Chac2, Chchd3, Chchd6, Chd1l, Chd4, Chd6, Chd9, Chek1, Chfr, Chic1, Chmp1b, Chmp3, Chmp4c, Chn2, Chpf2, Chrd, Ciapin1, Cimap1b, Cinp, Cisd2, Cisd3, Cish, Cited2,
Ciz1, Cklf, Clcn5, Cldn10, Cldn25, Clec2d2l2, Clec7a, Clmb, Cln3, Clock, Clpp, Clpx, Clstn1, Cmpk2, Cmss1, Cmtm6, Cmtm8, Cmya5, Cndp2, Cnksr3, Cnot6l, Cnpl, Cnppd1, Coa3, Coa5,
Cobl, Cog4, Col14a1, Col1a1, Col1a2, Col3a1, Col4a1, Col5a2, Col6a1, Col6a2, Col6a3, Colgalt1, Commd6, Comp, Comtd1, Cops7a, Coq10b, Coq8a, Corin, Coro1a, Coro1c, Coro6, Cox14, Cox6a2, Cpap,
Cpq, Cpsf6, Cpt2, Crcp, Crebzf, Creg1, Creld1, Crem, Crip1, Crip2, Crot, Crybg2, Crym, Cryz, Csnk1e, Csnk2a2, Csrp1, Csrp2, Cstb, Ctdp1, Cth, Ctps1, Ctps2, Ctsc, Ctse,
Ctsl, Cul3, Cux2, Cxadr, Cxcl1, Cxcl11, Cxcl12, Cxcl13, Cxcl9, Cxhxorf38, Cyb5b, Cyb5r3, Cyfip2, Cyp17a1, Cyp1a1, Cyp1a2, Cyp20a1, Cyp27a1, Cyp2a2, Cyp2c13, Cyp2c22, Cyp2d3, Cyp2d4, Cyp2f4, Cyp2j10,
Cyp2j3, Cyp2t1, Cyp39a1, Cyp3a18, Cyp3a2, Cyp3a23-3a1, Cyp3a9, Cyp4a1, Cyp4a3, Cyp4a8, Cyp4b1, Cyp4f1, Cyp4f4, Cyp4v3, Cyp7b1, Cystm1, Cytip, D2hgdh, Daam1, Dab1, Dact1, Dact2, Dag1, Daglb, Dapk2,
Dbi, Dbp, Dcaf10, Dcaf8, Dck, Dcn, Dcun1d4, Dcxr, Ddb2, Ddc, Ddhd1, Ddit3, Ddit4, Ddx18, Ddx19b, Ddx21, Ddx27, Ddx39a, Ddx5, Decr2, Dedd, Dennd2d, Depdc7, Det1, Dgat1,
Dgkz, Dhcr7, Dhdds, Dhps, Dhrs3, Dhtkd1, Diablo, Dio1, Dipk2a, Disp1, Dlg3, Dnaaf5, Dnaaf9, Dnaja1, Dnajb5, Dnajc11, Dnajc13, Dnajc15, Dnajc21, Dnajc3, Dnase1l3, Dnase2b, Dnm1l, Dock10, Dohh,
Dph3, Dph5, Dpp4, Dpp6, Dpp7, Dpt, Dpy19l1, Dpys, Dpysl2, Dram1, Drgx, Dsc2, DSG1A, Dspp, Dtd1, Dtx3l, Dtx4, Dtymk, Duoxa1, Dus4l, Dusp1, Dusp5, Dusp6, Dync2h1, Dynlt3,
Dyrk2, Eaf1, Ebi3, Ech1, Echdc1, Eci1, Ecrg4, Edc3, Eef1akmt2, Eef1b2, Eef1d, Eef1e1, Eef1g, Efhc2, Efhd2, Efna5, Egln3, Ehbp1, Ehd4, Lbp, Ei24, Eif1-ps3, Eif1a, Eif1ax, Eif2ak2,
Eif2b3, Eif2s1, Eif2s2, Eif2s3, Eif3a, Eif3b, Eif3c, Eif3d, Eif3g, Eif3i, Eif3m, Eif4b, Eif4ebp1, Eif4ebp2, Eif4ebp3, Elapor1, Elk4, Ell2, Eloc, Elovl5, Elp1, Emc6, Emc9, Eml4, Enc1,
Eng, Enpp1, Enpp2, Enpp3, Enpp5, Eny2, Epcam, Epha2, Epha3, Ephb6, Epm2aip1, Eppk1, Eprs1, Eps15, Ergic1, Erlin1, Ermard, Ero1a, Erp29, Erp44, Esf1, Esm1, Esr1, Esrra, Esrrg,
Ethe1, Etnk1, Etv6, Evi2b, Exd2, Exosc1, Exosc5, Exph5, Extl1, F8, Faap20, Fabp1, Fabp12, Fabp7, Fahd2a, Fam120b, Fam174c, Fam184a, Fam204a, Fam76a, Fam89a, Fam8a1, Farsb, Fasn, Fbln5,
Fbxl17l1, Fbxo11, Fbxo25, Fbxo30, Fbxo33, Fbxo9, Fbxw7, Fbxw9, Fcgr3a, Fchsd2, Fcmr, Fcna, Fdx2, Fech, Fermt2, Fgf1, Fgf21, Fgfr2, Fgfr4, Fggy, Fgl2, Fgr, Fkbp11, Fkbp2, Fkbp4,
Fkbp5, Flad1, Flvcr2, Fmo2, Fmo5, Fn3krp, Fndc4, Fnip1, Pfas, Foxa1, Foxa2, Foxa3, Foxn3, Foxo4, Foxp1, Foxred1, Fpgs, Fstl1, Ftsj3, Fuca2, Fundc1, Fundc2, Fxyd1, Fzd4, Fzd5,
G6pc2, Gab1, Gadd45a, Gadd45g, Gadl1, Galc, Galk1, Galk2, Galnt1, Gamt, Gar1, Gars1, Gart, Gas2, Gas5, Gas6, Gask1b, Gata4, Gatb, Gatm, Gbgt1, Gbp7, Gcdh, Gcgr, Gchfr,
Gckr, Gcn1, Gcnt4, Gcsam, Get4, Gfra1, Gfra3, Gga1, Ggct, Ggt1, Ggta1, Ghitm, Gjb1, Gla, Glcci1, Gldc, Glo1, GM11808, GM20498, Gm2a, Gmcl1, Gmfb, Gmppb, Gmps, Gna14,
Gnai3, Gnb1, Gng10, Gnl3, Gnpda1, Golga5, Golim4, Golm1, Golt1a, Gpat4, Gpatch4, Gpc4, Gpld1, Gpnmb, Gpr108, Gpr146, Gprasp2, Gprasp3, Gprc5c, Gpsm2, Gpsm3, Gpx2, Gpx3, Gramd4, Grb10,
Greb1l, Grpel2, Grtp1, Gsap, Gskip, Gss, Gsta3, Gstm2, Gstm3, Gstm7, Gstp1, Gtf2f1, Gtf2h1, Gtf2i, Gtf3a, Gtf3c3, Gtpbp2, Gtpbp4, Gucy1b2, Gucy2c, Gulo, Gzma, H19, H1f6, H2al2l,
H6pd, Hacd1, Hadhb, Hagh, Hamp, HAND2OS1, Hao1, Hao2, Harbi1, Hbb-b1, Hccs, Hdac1, Hdac2, Hdhd3, Heatr1, Hebp2, Heca, Hectd2, Helz2, Herc6, Herpud1, Hes1, Hes6, Hexb, Hexim1,
Hey1, Hfe, Hgd, Hgh1, Hgsnat, Hhex, Hid1, Higd1a, Hipk3, Hlcs, Hmgcr, Hmgn3, Hmox1, Hnrnpa2b1, Hnrnpa3, Hnrnpf, Hnrnpm, Hnrnpu, Hook2, Hook3, Hpgds, Hps4, Hsd11b2, Hsd17b10, Hsd17b12,
Hsd17b6, Hsdl2, Hspa4l, Hspb2, Hspb6, Htra1, Hus1, Hyal3, Hyi, Hyls1, Iars1, Ica1, Icam2, Icoslg, Id1, Idh3a, Ier2, Ier3, Ier5, Ifgga2l1, Ifi27l2a, Ifi35, Ifi44l, Ifrd1, Ifrd2,
Ift74, IGF1SL2, Igf2bp3, Igf2r, Igfals, Igfbp1, Igfbp3, Igg-2a, Igll2, Igsf10, Igsf5, Igtp, Il13ra2, Il15, Il17ra, Il18bp, Il1a, Il1r1, Il1rap, Il33, Il34, Il4r, Ildr2, Immp1l, Impa1,
Impact, Impdh2, Inhba, Inhbc, Inhbe, Inmt, Ino80c, Inppl1, Insig2, Ip6k2, Ipo11, Ipo4, Ipo5, Ipo7, Irak1bp1, Irak3, IRGM1, Irgm2, Irs1, Irs3, Irx1, Islr, Isoc1, Itga2b, Itga5,
Itga6, Itga9, Itgal, Itgb2, Itgb5, Itih1, Itsn1, Ivd, Jak3, Jam3, Jchain, Jmjd1c, Josd2, Jun, Junb, Kalrn, Kank1, Kat14, Kctd11, Kctd13, Kctd2, Kctd9, Kdelr3, Kdm5b, Keap1,
Khk, Kiaa0040, Kiaa0232, Kiaa1958, Kif16b, Kif21a, Kif3a, Kifc3, KIS2, Klf11, Klf12, Klf15, Klf6, Klf9, Klhdc7a, Klhdc8a, Klhl22, Klhl36, Klhl42, Kmo, Kmt2a, Kmt2e, Krt18, Krt87, Kti12,
Ktn1, Kyat3, Kynu, L3mbtl3, Lamp2, Lamtor3, Large1, Larp1, Lclat1, Lcmt1, Ldaf1, Ldhd, Ldlr, Ldlrap1, Lepr, Leprot, Letm1, Lgals1, Lgals2, Lgals3, Lgalsl, Lhfpl2, Lhx2, Lig3, Lima1,
Lims2, Lin7a, Lipc, Lix1l, Lman2l, Lmnb1, Lnx2, LOC100909675, LOC100910973, LOC100911030, LOC100911221, LOC100911253, LOC100911534, LOC100911553, LOC100911946, LOC100912002, LOC100912041, LOC100912093, LOC100912602, LOC100913005, LOC102546572, LOC102546784, LOC102547700, LOC102548459, LOC102549203,
LOC102549726, LOC102550246, LOC102550606, LOC102550824, LOC102551211, LOC102552343, LOC102552369, LOC102553917, LOC102554026, LOC102555644, LOC102556004, LOC102557498, LOC103690347, LOC501038, LOC684841, Lox, Loxl1, Loxl2, Lpar2, Lpgat1, Lpin1, Lrig1, Lrp1, Lrp2, Lrp5,
Lrpap1, Lrpprc, Lrrc59, Lrrc8c, Lrrfip1, Lrtm2, Lsr, Ltbp4, Ltc4s, Lyar, Lynx1, Lypla1, Lyrm2, Lyrm7, Lysmd2, Lysmd4, Lyst, Lzts1, Lzts3, Mad1l1, Maff, Mafk, Maged2, Mal2, Manba,
Maob, Map2k1, Map2k6, Map3k12, Map3k14, Map3k20, Map3k6, Map4k4, Mapk8ip1, Mapk9, Mapkapk3, Marcks, Mars1, Masp2, Mast2, Mast4, Mat2a, Mau2, Mbl1, Mboat1, Mbp, Mbtps2, Mcee, Mcm7, Mcpt1,
Mcrip2, Mdh1, Mdm2, Mdn1, Mdp1, Med12, Med9, Meis1, Meox2, Mertk, Mest, Metap1d, Mettl23, Mettl26, Mex3d, Mfn1, Mfsd11, Mfsd2a, Mgam, Mgat4b, Mgll, Mgme1, Mgp, Mgst3, Mib2,
Mical2, Mid1ip1, Mims2, Mindy3, Minpp1, Mipol1, Mknk1, Mllt3, Mlxipl, Mmaa, Mmachc, Mmd2, Mme, Mmgt1, Mmp14, Mmp19, Mmp2, Mmut, Mocs1, Mon2, Mpdz, Mpeg1, Mphosph6, Mphosph8, Mreg,
Mrm3, Mro, Mrpl12, Mrpl17, Mrpl24, Mrpl37, Mrpl38, Mrpl47, Mrpl57, Mrpl58, Mrps18b, Mrps34, Mrto4, Ms4a6a, Msi2, Msra, Msrb2, E2f2, Mt2, Mtap, Mtg1, Mthfd1, Mthfd1l, Mtmr7, Mtpap,
Mtpn, Mtx2, Mtx3, Mup4l1, MUP8, Mybbp1a, Myc, Myg1, Myl9, Myo1c, Myo1e, Myo5a, Myo5b, Myo7b, Myorg, N4bp2, N4bp2l1, Naa10, Naa15, Naa20, Naca, Nadk, Nadk2, Naga, Nagk,
Nags, Nampt, Nap1l1, Napsa, Nat14, Nat2, Nat8, Nav2, Ncaph2, Nceh1, Ndc1, Nde1, Ndrg2, Ndst1, Ndufaf4, Nectin1, Nectin2, Nectin3, Nedd9, Negr1, Nek7, Nelfcd, Neurl1, Nfam1, Nfatc2,
Nfe2l1, Nfe2l2, Nfib, Nfil3, Nfix, Nfkb2, Nfkbia, Nfkbib, Nfkbiz, Nfu1, Nhej1, Nherf1, Nhsl2, Nhsl3, Niban1, Nid2, Nifk, Ninj1, Nip7, Nipal2, Nle1, Nlk, Nmd3, Nme2, Nme3,
Nme6, Nmral1, Nnmt, Nnt, Nob1, Noc2l, Nol12, Nol3, Nol8, Nolc1, Nop16, Nop2, Nop53, Nop56, Nop58, Nopchap1, Notch2, Nox4, Npas2, Slc66a2, Npdc1, Nqo2, Nr1d1, Nr1d2, Nr2c2ap,
Nr3c1, Nrbp2, Nrcam, Nrep, Nrg1, Nrp1, Nsa2, Nsdhl, Nsun2, Nsun5, Nt5dc1, Nt5dc2, Nt5e, Ntan1, Ntmt1, Ntng1, Nucb2, Nucleolin, NUDT10, Nudt12, Nudt14, Nudt16, Nudt16l1, Nudt2, Nudt21,
Nudt4, Nudt9, Nufip1, Nup58, Nupr1, Nutf2, Nxpe2, Nxt1, Nxt2, Oaf, Oasl2, Oaz2, Obp3, Ociad2, Odc1, Odf2l, Olfml3, Olr59, Onecut1, Onecut2, Opn3, Orai3, Orc3, Omd, Osbpl7,
Osbpl8, Osgin2, Otc, Otud4, Otud6b, P2rx2, P2ry14, Pa2g4, Pabpc1, Pabpc1l2a, Pabpc4, Pabpn1, Pacsin3, Pafah1b3, Pak1ip1, Pam16, Pank3, Panx1, Paox, Papola, Papss2, Paqr7, Paqr9, Pard3, Parp14,
Parp9, Parva, Patj, Paxx, Pbsn, Pcgf2, Pcgf5, Pcgf6, Pck2, Pcp4, Pcsk6, Pcyt2, Pdcd11, Pdcd4, Pdcd6ip, Pdcl3, Pde3b, Pde4b, Pde7a, Pdgfrb, Pdia5, Pdia6, Pdk1, Pdzph1, Pdzrn3,
Pea15, Pecr, Peli2, Pelo, Per1, Pes1, Pet100, Pex11a, Pex19, Pgam5, PGAME1, Pgap6, Pggt1b, Pgpep1, Pgrmc2, Phb2, Phc1, Phf19, Phf21a, Phf7, Phgdh, Phkb, Phlda3, Phldb2, Phtf1,
Pigp, Pigy, Pik3c2g, Pik3cb, Pim3, Pinx1, Pip4k2b, Pitpnb, Pitrm1, Pkd2, Pklr, Pla1a, Pla2g12a, Pla2g15, Pla2g4a, Plcl2, Pld1, Pld3, Pld4, Plec, Plekha1, Plekha4, Plekha6, Plekha8, Plekhb1,
Plekhf1, Plin3, Plpbp, Plpp1, Plpp2, Plpp5, Pls1, Plscr1, Pltp, Plvap, Plxna2, Plxnc1, Pm20d2, Pmepa1, Pmm1, Pmvk, Pnisr, Pnkd, Pno1, Pnp, Pnpla3, Pnpla7, Pofut2, Poglut3, Pold2,
Pold4, Polg2, Polr1a, Polr1b, Polr1c, Polr1d, Polr1e, Polr1f, Polr1g, Polr2m, Polr3d, Polr3e, Polr3g, Polr3k, Pomk, Pon2, Pon3, Poteml2, Ppa2, Ppan, Ppard, Ppargc1a, Ppargc1b, Ppcs, Ppdpf,
Ppfibp2, Ppl, Ppm1b, Ppm1k, Ppm1l, Ppox, Ppp1r10, Ppp1r14a, Ppp1r15a, Ppp1r16a, Ppp1r21, Ppp1r37, Ppp1r3b, Ppp2ca, Ppp2r1b, Ppp2r2d, Ppp2r5c, Ppp2r5e, Pprc1, Pptc7, Praf2, Prcd, Prcp, Prdx4, Prelid2,
Prelid3b, Prelp, Prickle1, Prkab1, Prkaca, Prkacb, Prkag2, Prkcb, Prkcz, Prkd3, Prkra, Prlr, Prmt3, Prmt5, Prmt7, Proser2, Prox1, Prpf4b, Prr12, Prr15, Prr5, Prrc1, Prrc2a, Prss32, PRSS43,
Prtg, Prune2, Prxl2a, Psat1, Psma7, Psmb8, Psmb9, Psmc6, Psmd11, Psme4, Psmg4, Ptdss2, Pter, Ptger3, Ptges2, Ptgfrn, Ptgr1, Ptgs1, Pth1r, Ptms, Ptpdc1, Ptpn11, Ptpn2, Ptprd, Ptprf,
Ptprk, Ptprm, Ptprs, Ptrh1, Ptrh2, Purb, Pus1, Pvr, Pwp2, Pxdn, Pxmp2, Pxylp1, Pycard, Pygl, Qng1, Qprt, Qrsl1, Qsox2, Qtrt1, R3hdm2, Rab11a, Rab17, Rab24, Rab27a, Rab29,
Rab30, Rab38, Rab40b, Rab5b, Rab5if, Rab6a, Rab8b, Rabggtb, Rad23a, Rad52, Rae1, Ralgapa1, Ranbp6, Rangrf, Rapgef5, Rarres1, Rarres2, Rasgef1b, Rassf1, Rb1, Rbbp8, Rbfa, Rbis, Rbm19, Rbm34,
Rbm39, Rbm48, Rbm4b, Rbm5, Rbp1, Rbpj, Rcan1, Rcan2, Rcbtb1, Rcbtb2, Rcc2, Rdh10, Rdh5, Rdh7, Rdx, Reep5, Reep6, Renbp, Retreg1, Rex1bd, Rexo2, Rgl1, Rgs10, Rgs16, Rgs3,
Rgs5, Rhbdf1, Rhbdf2, Rhobtb1, Rhof, Rida, Rig1, Rims2, Riok3, Riox1, Riox2, Ripk4, Ripply1, Rmdn2, Rnaseh2c, Rnasel, Rnd3, Rnf11l2, Rnf126, Rnf138, Rnf141, Rnf185, Rnf19a, Rnf34, Rnf39,
Rnf4, Rnls, Rnpep, Rnps1, Rpa1, Rpa3, Rpf2, Rph3al, Rpl11, Rpl12, Rpl13a, Rpl14, Rpl18a, Rpl22, Rpl23, Rpl23a, Rpl24, Rpl26l1, Rpl27a, RPL31-PS25, Rpl34, Rpl35, Rpl37a, Rpl4, Rpl6,
Rpl7, Rplp0, Rpp38, Rpp40, Rprm, Rps15a, Rps16, Rps24, RPS3A1, Rps5, Rps6ka3, Rps6kb1, Rps8, Rragc, Rragd, Rrp1, Rrp12, Rrp15, Rrp9, Rrs1, Rsad2, Rsrp1, RT1-Ba, RT1-Da, RT1-Db1,
Rt1-ec2, RT1-S3, Rtn4rl2, Rtp3, Rtp4, Rubcn, S100a10, S100pbp, S1pr1, S1pr2, Sack1h, Sall1, Samm50, Sanbr, Sars1, Scamp4, Scara5, Scarb2, Scd, Scfd1, Scfd2, Sclt1, SCPRO2, Scrn2, Sdad1,
Sdc1, Sdc4, Sdsl, Sec11c, Sec16b, Sec62, Sec63, Sectm1b, Selenoi, Selenos, Selenow, Sema4g, Senp2, Senp3, Sergef, Serpina3m, Serpina4, Serpina6, Serpina7, Serpind1, Serpinf2, Serpinh1, Sertad1, Sertad2, Sestd1,
Setd4, Sez6, Sez6l2, Sfmbt2, Sfxn5, Sgcb, Sgk1, Sgms1, Sh3bp4, Sh3gl3, Sh3glb1, Sh3kbp1, Sh3tc1, Shb, Shc4, Shf, Shpk, Shq1, Siae, Siah1, Sidt1, Sigirr, Sik2, Sil1, Simc1,
Sipa1l2, Siral2, Siva1, Skil, Slain2, Slc10a2, Slc13a2, Slc13a4, Slc16a13, Slc16a6, Slc17a2, Slc17a4, Rfc1, Slc19a2, Slc1a2, Slc1a4, Slc1a6, Slc20a1, Slc20a2, Slc22a1, Slc22a17, Slc22a19, Slc22a23, Slc22a30, Slc22a5,
Slc22a7, Slc22a8, Slc23a2, Slc25a23, Slc25a28, Slc25a3, Slc25a33, Slc25a39, Slc25a4, Slc25a45, Slc25a48, Slc28a2, Slc29a1, Slc2a1, Slc2a5, Slc30a10, Slc31a1, Slc31a2, Slc34a2, Slc35a1, Slc35a3, Slc35a4, Slc35b1, Slc35b2, Slc35b4,
Slc35c2, Slc35f6, Slc38a2, Slc38a3, Slc38a7, Slc39a14, Slc39a4, Slc39a8, Slc3a2, Ca1, Slc41a3, Slc43a1, Slc43a2, Slc44a4, Slc45a3, Slc46a1, Slc4a1, Slc4a4, Slc50a1, Slc5a6, Slc68a1, Slc6a13, Slc6a4, Slc6a6, Slc6a9,
Slc71a2, Slc7a1, Slc9a6, Slc9a9, Slco1a1, Slco1a4, Slco1a6, Slco1b2, Slco2a1, Slco2b1, Slirp, Slk, Slx1b, Smad1, Smad4, Smarca2, Smim1, Smim20, Smim24, Smoc1, Smpd3, Smtn, Smyd5, Snapc1, Snapc2,
Snrnp25, Snrpb2, Snx10, Snx14, Snx7, Snx8, Socs2, Socs3, Xdh, Sorl1, Sos2, Sox7, Sparc, Sparcl1, Spart, Spata13, Spata33, Spata7, Spats2, Spg21, Spg7, Sphk2, Spice1, Spin2b, Spink1,
Spon2, Sppl2a, Spring1, Spsb1, Spsb4, Sptan1, Sptbn1, Srcap, Srd5a3, Srfbp1, Sri, Srpx, Srsf1, Srsf6, Srxn1, Ssrp1, Ssx2ip, St13, St8sia1, St8sia3, Stab1, Stac3, Stard13, Stard4, Stard5,
Stat1, Stat3, Stat5a, Stat5b, Stau2, Steap3, Stk16, Stk38l, Stk4, Strbp, Strip1, Stx2, Stx3, Stxbp6, Styxl1, Sub1, Sult1b1, Sult1c3, Sult1e1, Dst, Sult2a6, Sult2b1, Sun2, Suox, Surf6,
Svil, Sybu, Syncrip, Syne2, Synpo, Tacc2, Taf1c, Taf1d, Taf4b, Tafa1, Tatdn2, Tbc1d1, Tbc1d14, Tbc1d15, Tbc1d31, Tbc1d9, Tbcd, Tbcel, Tbl1xr1, Tbrg4, Tcea3, Tceal9, Tcf7, TCPM1, Tdp2,
Tenm2, Tenm4, Tent5a, Tet2, Tex15, Tex2, Tfap4, Tfcp2l1, Tfec, Tfpi, Tgfbi, Tgif1, Them4, Them7, Thg1l, Thnsl2, Thoc5, Thoc6, Thop1, Thrb, Thrsp, Thumpd3, Cd7, TIC1, Ticam1,
Tifab, Timm10b, Timm21, Timm8a1, Timm9, Tinf2, Tiparp, Tkfc, Tkt, Tle3, Tlk1, Tln2, Tm9sf3, Tma16, Tmbim7, Tmcc1, Tmem106b, Tmem109, Tmem11, Tmem120a, Tmem126a, Tmem132a, Tmem135, Tmem147, Tmem160,
Tmem161b, Tmem184b, Tmem184c, Tmem185b, Tmem201, Tmem245, Tmem263, Tmem37, Tmem38a, Tmem41a, Tmem47, Tmem50a, Tmem53, Tmem63a, Tmem67, Tmem79, Tmem86a, Tmlhe, Tmod1, Tmsb4x, Tnfaip3, Tnfrsf11b, Tnfrsf17, Tnfrsf1b, Tnfrsf21,
Tnfrsf9, Tnfsf13, Tnk2, Tnpo1, Tns2, Togaram1, Tom1l1, Tom1l3, Tomm20, Tomm5, Tomm6, Tomm70, Tp53i11, Tp53inp1, Tp53inp2, Tp53rkb, Tpgs2, Tpm2, Tppp, Tpst1, Tra2b, Trak1, Trappc1, Trappc12, Trib1,
Trib3, Trim2, Trim24, Trim26, TRIM34B, Trim37, Trim45, Trim5, Trip10, Trit1, Trmt1, Trmt10a, Trmt10b, Trmt6, Trmt61a, Trub1, Tsc22d1, Tsc22d2, Tsen2, Tshz2, Tsnax, Tspan18, Tspan33, Tspan6, Tspan7,
Tspan8, Tspyl4, Tsr1, Tstd1, Tsx, Ttc13, Ttc36, Ttc7a, Ttc9c, Ttpal, Tusc3, Tut7, Twsg1, Txlng, Txndc12, Txnrd1, Tyk2, Uap1l1, Uba7, Ube2c, Ube2d1, Ube2e3, Ube2g2, Ube2j1, Ube2k,
Ube2l3, Ube2l6, Ube3c, Ubqln2, Ubxn2a, Ubxn4, Ufl1, Ufsp2, Ugp2, Ugt2b, Ugt2b34l1, Ulk2, Umps, Unc119, Unc119b, Unc5b, Upf2, Uqcc4, Uqcc6, Urad, Uri1, Use1, Usp15, Usp21, Usp24,
Usp38, Usp9x, Utp14a, Utp15, Utp20, Utp25, Utp4, Vac14, Vamp4, Vamp7, Vars1, Vbp1, Vdac2, Veph1, Vgll4, Vim, Vldlr, Vmp1, Vnn1, Vps37b, Vsig10, Vsig10l, Wars1, Washc1, Wasl,
Wdr12, Wdr13, Wdr3, Wdr43, Wdr46, Wdr74, Wee1, Whr1, Wipf1, Wipi1, Wnk1, Wnt4, Wsb1, Xbp1, Xiap, Xkr8, Xpnpep2, Xpo4, Xpo7, Xpot, Xylt2, Yars1, Ybx3, Yrdc, Ythdf2,
Ywhag, Zbed3, Zbtb10, Zbtb5, Zc3h8, Zcchc24, Zdhhc1, Zdhhc23, Zeb2, Zfas1, Zfp142, Zfp180, Zfp202, Zfp207, Zfp217, Zfp266, Zfp280c, Zfp354a, Zfp36l2, Zfp420, Zfp467, Zfp580, Zfp593, Zfp598, Zfp612,
Zfp639, Zfp646, Zfp664, Zfp68, Zfp703, Zfp729, ZFP750, Zfp800, Zfp874b, Zfp90, Zfp933, Zfp955a, Zftraf1, Zfyve1, Zfyve21, Zhx2, Zmat1, Zmiz2, Zng1a, Znrd2, Znrf2, Zpr1, Zscan5b, Zswim1, Zswim6,
Zswim7, Zyg11b
